Gene set: Sam68 Adenocarcinoma Tumorigenesis Conversion GSE149120 1
Species: Homo sapiens
Database: Enrichr library RNAseq Automatic GEO Signatures Human
Study: GSE149120
Set type: genes differentially expressed between conditions of a GEO RNA-seq study

Up-regulated or higher (250):
AAR2, AC004057.1, ACTB, ACTG1, AKR7A2, AL161905.1, ALDOA, ALG3, AMOTL2, ANKRD1, ANXA2, ANXA5, AP003419.11, ARHGDIA, ATF3, ATIC, ATP5MC2, ATP5MF-PTCD1, ATP6V0C, AUP1, B2M, B4GALT5, BUD31, BYSL, C8orf33,
CAPNS1, CCDC86, CCN2, CCND1, CCT3, CCT7, CD44, CDK4, CDT1, CHAC1, CINP, CITED2, COPS3, COPZ1, COTL1, COX5A, COX6A1, COX6B1, COX8A, CSRNP1, CTU2, DAP, DDIT3, DDX56, DEAF1,
DESI1, DLST, DNPEP, EEF1A1, EGR1, EIF3F, EIF3K, EIF4A1, ELOA, EMP3, ENO1, ETS1, FAM3C2P, FASTKD4, FBL, FIBP, FJX1, FOSL1, FOXD1, FTL, FTSJ1, GADD45A, GADD45GIP1, GAGE1, GAGE13,
GAPDH, GATAD2A, GNAS, GOT2, GSTP1, H2AC18, H2AX, HELZ2, HERC5, HMGA1, HNRNPC, IFIH1, IFIT1, IFIT3, IFIT5, IFITM1, IFITM3, IMPDH2, IRF9, ISG15, JUN, KHDRBS1, KLF10, KLF2, KRT18,
LPCAT3, MAP2K3, MCM2, MCM4, MCM5, MCM6, MDH2, MGLL, MICALL1, MLST8, MRPL12, MRPL49, MRPS6, MRTO4, MT-CO3, MT-ND4L, MT2A, MYBL2, MYC, NDUFAB1, NDUFV2, NFKB2, NFKBIA, NOCT, NOP16,
NOP56, NR1D1, NSMF, OAS2, OAS3, OASL, P4HB, PA2G4, PARP9, PDCD2L, PDZD11, PES1, PHLDA2, PKM, PKMYT1, PLAU, PLAUR, PLK1, PLK2, PML, POFUT1, POM121, PPIA, PPIF, PPP1R11,
PPP1R15A, PRH1-PRR4, PRPF8, PSMB1, PSMD8, PSME3, PTBP1, PTTG1, RAB5IF, RACK1, RAMACL, RAVER1, RBP7, RELB, RHOV, RIGI, RNF10, RP11-111K18.1, RP11-286N22.8, RP11-2C24.9, RP11-641D5.1, RP11-73M18.2, RP4-539M6.19, RPL11, RPL12,
RPL15, RPL19, RPL23AP42, RPL27A, RPL29, RPL36A, RPL41, RPL6, RPL7A, RPLP0, RPS11, RPS13, RPS15, RPS16, RPS2, RPS27, RPS29, RPS5, RPS7, RPS8, RRM1, RSU1, RTL10, SCARF2, SF1,
SF3B2, SF3B4, SF3B5, SFXN4, SGTA, SHKBP1, SHMT2, SLC25A17, SLC35F6, SSR2, STAT1, STMN1, SUPT4H1, SYNGR2, SZRD1, TADA3, TAGLN2, TAP1, TMEM158, TOMM34, TPI1, TRAF1, TRIM14, TRIM25, TUBA1B,
TUBA1C, TUBB, TUBB4B, TUFM, UBC, UBE2V1, UBTD1, UQCR11, UQCRFS1P1, USP18, USP39, UTP14A, UTP4, VDAC1, VPS25, WARS1, WASH7P, WDR1, XRCC5, ZNF358, ZNF542P, ZNF592, ZP3, ZPR1, ZYX

Down-regulated or lower (250):
VPS13A ANKRD36 ZFYVE16 GOLGA8B SMC3 KIF21A KMT2C EMC2 AHNAK2 ADAM32 ZNF518A PHC3 LRRCC1 SPON2 ZNF300 ZNF793 YJEFN3 FRYL RGPD5 TPR THOC2 RNF213 ACTL10 KIF14 RP11-206L10.2
IFT80 DNM1L CCDC57 ZMYM2 GOLGA8A SCAF11 WASH5P CARD8 ZBTB41 ZNF83 ZNF37BP BTBD8 USP45 RDH16 WDR27 DPY19L3 NEB FAM135A KLHL24 PCF11 NIPBL DYNC2H1 ARL17A SNX18P3 LCORL
GCC2 AKAP9 RIF1 MIB1 SYCP2 C7orf25 ZC3H13 BLTP1 RPSAP52 MRNIP PHIP ARHGAP11A BOD1L1 ZNF471 FAM156A ITGAV PTPN13 GABRE SLK RPL32P3 FCHO2 MT-ND6 SPPL2B ZNF638 SYNE2
CTC-432M15.3 WHAMMP3 ETNK1 NRSN1 CCDC144A SGO2 BDP1 HNRNPH1 FAR2P1 HERC2P3 RAD50 EIF5B FAM3C FER1L4 PAXBP1 ARFGEF1 PNISR GOLGA3 KTN1 DMPK CASP8AP2 DNHD1 PAPLN NPIPB11 CENPE
PUS7L FAR2P4 CWF19L2 SMC2 PNN GXYLT1 CAPRIN2 CEP170 LUC7L3 GIGYF1 BRD10 KIF20B SLC9A3 CCDC88A ASPM B4GALNT2 ANKRD36C CEP152 DMXL1 RICTOR MANEA ZDBF2 BRWD3 INTU USP34
DMXL2 HERC2P2 VPS13C GPATCH2L NBPF15 CREBRF ARHGAP15 RSRP1 BRCA2 ARRDC3 NAALAD2 WSB1 POTEI OGT AHNAK HSP90B1 BAGE2 ZNF292 SS18L1 SYNGAP1 MYSM1 ARID4A SPG7 SLC25A36 PABPC1L
EEA1 ANKRD12 GTF2IP20 PPIG TTLL3 DNAJB14 ZRANB2 AP000769.1 ROCK1 FAR1 CRMP1 WASH6P AKAP11 CSAD DIP2A KIF5B RP11-216M21.1 FAR2P2 KNTC1 BRWD1 ODF2L FAM228B L3MBTL1 PPEF2 DMTF1
DST ZNF721 GOLGB1 SREK1 ZNF117 CCDC18 ZBTB37 CENPF SMC6 RSF1 CCNL2 ZFC3H1 PCMTD1 SLC4A7 GTF2IP13 LTB4R2 GOLGA4 CFAP70 ZMAT1 NKTR SLC25A29 PRP4K OGA LLNLF-176F2.1 ATRX
CEP290 TRIM52 ARHGAP11B RESF1 ESF1 PCM1 RASA1 RECQL POLQ AP000347.2 CTD-2085J24.5 LENG8 NCOA2 SRSF11 RP11-98J23.1 PHF3 PIK3C2A CLK1 ANKRD19P BPTF RIMKLB RBM25 UACA SUGP2 KNL1
GABBR1 USP32P1 SKIC3 LMLN CHD9 ATM RP11-250H24.2 DEPDC1 SACS TRIP11 SETX DNTTIP2 AHSA2P ZNF763 TOP2A JMJD1C TTC14 SPDYE16 ASPG N4BP2 PSMC1P1 CCDC144BP RANBP2 ICE2 SMC4
